# TPM2

Organism: Homo sapiens
Source: Harmonizome dataset LINCS L1000 CMAP CRISPR Knockout Consensus Signatures
Set type: gene perturbation
Association: gene-gene associations by differential expression of gene A following perturbation of gene B
Measurement: gene expression by L1000 assay

tropomyosin 2 (beta). This gene encodes beta-tropomyosin, a member of the actin filament binding protein family, and mainly expressed in slow, type 1 muscle fibers. Mutations in this gene can alter the expression of other sarcomeric tropomyosin proteins, and cause cap disease, nemaline myopathy and distal arthrogryposis syndromes. Alternatively spliced transcript variants encoding different isoforms have been found for this gene.[provided by RefSeq, Mar 2009] (NCBI Entrez Gene Database, 7169)

Increased expression (249):
GAPDH, IKBKE, CIAO3, RBM34, MAP7, CEMIP, ANO10, SPOCK1, HSPA1A, BTF3P11, PRAME, KRT13, MAGEA3, ABLIM1, SPRR3, RGS13, PRKCA, COCH, TP53I3, DRAM1, ZDHHC6, SMAGP, PTK2, RHCG, RPL14,
MAL, GDI2, CRISP3, ABCC4, TCL1A, ADM, MS4A1, DLK1, CDH13, HACD1, TNFAIP3, GRIA2, H1-0, CD79B, SERP1, NEBL, RPS26, GRB7, KRT18, KRT6A, IRAG2, TSC22D1, ISG20, S100A8, HMGCS2,
POU4F1, CD52, CXCL13, NOP53, SLC2A5, ICA1, MALL, IGBP1, ECM1, MBOAT2, SLC2A1, IGFBP6, BMP7, SLC18A1, SLC25A14, YPEL5, YBX1, PAX5, HSPA8, DNAJB1, SGK1, THOC5, TPD52L1, LTA4H, KRT81,
CDKN1A, WEE1, KRT6B, MAP3K7CL, VEGFC, NDUFB5, SOX11, RAB29, JUNB, S100A10, CD19, ADGRE1, DAXX, CYFIP1, DNAJC12, PLCB4, MTIF2, SOX10, CD9, ATP6V1F, FCMR, BABAM2, QPCT, EIF3F, MKNK2,
POLDIP2, TIMM9, PGD, FLT3, UBE2L6, DNMT3A, IL32, CD79A, KRT7, FOSB, ARF3, S100A7, HIGD2A, FABP6, ALCAM, SEC13, UFC1, EIF3L, GNPTAB, ANKRD28, CD27, STON1, ITGA5, GBP2, ODC1,
UPK1B, TMPRSS11E, QRSL1, RPS17, SERPINE2, GM2A, PF4, RELB, TLE4, SPRR2B, BANK1, GRWD1, CALB1, POU2AF1, NAGK, SERPINB5, WSB2, RAB13, CD55, VPREB3, RUBCNL, ABHD5, SCEL, LETMD1, CMPK1,
ALDH5A1, OFD1, NARF, PKP1, STATH, GCH1, CRELD1, NIPSNAP1, ERGIC3, WBP2, LMCD1, PRODH, STAT1, TCN1, COX4I1, GALNT14, NCOA4, LBH, MRPL33, PARL, GPNMB, EIF3G, DRG1, PIK3IP1, PDE4B,
HAVCR1, NUPR1, COX7A2L, C3, F12, TNIP1, NDRG1, RAB11FIP3, AMACR, BCR, ABHD4, RPL36, AIP, MVP, COG7, CLIC3, SIK1, STX7, MFAP3L, EIF3H, DEPTOR, MAP3K5, HBB, EPHB2, SOD2,
BCL11A, RRAS2, CCNG1, GAL, ATOX1, KCNS3, TACC2, PRKD3, MT1X, SERPINA1, CYP27B1, KCNJ16, ALDH3A1, ACAN, PDE10A, C1orf105, NAT9, EIF4B, UQCRH, CST3, FUCA1, C1S, DGKA, MAP4K4, CNN1,
LRRC31, SAP30BP, SPRR1A, AIM2, CYB5R2, ME1, RPL29, CHI3L2, UFD1, CSTA, VAMP8, NAP1L1, TMEM43, PDLIM1, ACP1, OSBPL10, R3HDM4, SPRR1B, DSG3, MPV17, ARPC3, RFTN1, EIF2S2, AGBL5

Decreased expression (250):
RNASE1 CASP10 SELENOP RPS4Y1 SLIT2 LAMP5 NEFH MBL2 CXCL14 CPM ESR1 CLEC2B EFNB2 RBBP8 FCGBP PEG3 SPIN1 KCTD12 CP FRZB TMPRSS4 SPRY1 GPM6B PTPRN2 SDC2
SERPINB8 A2M KLK5 TYROBP NELL1 TSPAN8 COLEC12 IFI44L SCGB1D2 SEPTIN10 RPS6KA5 CRK ENPP1 ARHGAP29 NR2F2 WSB1 SPARCL1 PER3 BST2 BRD2 RGL1 NXN DEGS1 CILP RCAN2
RDX CALD1 LY6E CFI CDH11 PLXNC1 COL3A1 MYLK PUF60 CTSZ GUCY1B1 LPCAT1 ENC1 OLFM1 PTGER4 HMGB1 IGF2BP3 LGALS1 CASP1 PLS1 FGL2 CD93 NFATC3 SLC39A6 CTBP1
RNF38 SCGB2A1 WASL CASP2 SMC1A ABCA8 PNMA1 TBC1D9 GAS2 PTCH1 NID2 MAFB IFI44 CAV1 BRD4 STK10 NBPF10 LCP2 VTCN1 EFHD1 CD300A MS4A6A TPD52 KAZN ISLR
SCRIB ZBTB20 NFIB EIF4G1 TGFBR3 TRIP13 ACSL4 LGALS13 TMEM106C PDPK1 MTERF3 CCR1 ENPP2 PTN KIF3A CPVL SFRP4 NAA15 BCHE CCL13 ABCD3 ATAD2 SLC25A32 MSANTD2 PRDX2
DDAH1 SPRY2 SST PROM1 CEACAM1 GCLM NSD2 BBX ID2 FPR3 ADCY7 SCUBE2 COL6A2 RAB20 STK3 IQGAP2 MGP FCGR2B DENND1B SLBP TACC1 HACD3 MFHAS1 WWTR1 FRMD4B
BARD1 ITGAM NR2F1 CALCA KIAA0232 H2AX HIP1 NIPSNAP2 SLC75A1 SLA TYMS AOC1 MXRA5 MCAM INSIG1 CDS1 TFPI FCER1G TXN TFDP1 F2R PRNP PKP2 SREBF1 HCRTR1
KRT23 CD14 CAVIN1 FCGR2A EDNRA LST1 SPP1 PBK PLXDC1 PDP1 SYNGR3 TMEM70 OLFML2A KLF13 PJA2 IFIT1 MYO5C PER2 EXPH5 CHST12 CRABP2 ACTN4 IGF1 NEMP1 PIR
ZKSCAN1 PTGIS COL4A5 BCAR3 ADGRG2 MGLL HTRA1 CCL8 RXRA ANKRD11 ADGRL2 COL14A1 ITGA4 TXNIP CHST1 KLF5 ENPP4 NUP210 ADH1B LPIN2 PALMD SNAP25 DPYD PCLAF ASRGL1
SELENBP1 FERMT2 GLOD4 ADD1 MTRR ISOC1 C1QB RBM12B TRPS1 CELF2 MATN2 CKS1B ACSL3 TMEM176B MRPS28 ANXA3 ITGA6 CRIM1 LGR4 WWP1 SACS PCNX4 F2RL1 FNBP1 PNMA8A

Link: https://ncbi.nlm.nih.gov/gene/7169
